# Stress-Induced Depression Assessed Mrna GSE81587 1

Organism: Mus musculus
Source: Enrichr library RNAseq Automatic GEO Signatures Mouse
Set type: genes differentially expressed between conditions of a GEO RNA-seq study

Up-regulated or higher (250):
9330151L19Rik, Abhd2, Acot9, Adamts8, Adamtsl2, Adcyap1, Akap7, Alas2, Aldh1a2, Allc, Angptl2, Ankmy2, Arb2a, Arhgap15, Arl15, Armcx5, Atp13a5, B4galnt4, Barx2, BC021891, BC030499, Bhlhe22, Bst2, C1qtnf4, C2cd4c,
Ca3, Cacna2d1, Calb1, Calm2, Ccdc3, Ccdc87, Ccsap, Cdc40, Cdnf, Cetn3, Chchd2l2, Chn1, Chrd, Chrm1, Ciart, Cirbp, Cnih3, Cnksr2, Coch, Cpne9, Crtac1, Csf2rb2, Ctxn1, Cux2, Dact2,
Dbp, Ddn, Dhrs7, Dipk1a, Dph5, Eef2k, Efemp1, Eif3e, Emx1, Ephb6, Erhrt-ps, Espn, Fam131a, Fam89a, Fbxo34, Fbxw7, Fhl2, Fjx1, Fkbp1b, Foxk1, Gabra4, Gm14288, Gm14295, Gm15387, Gm2026,
Gm20878, Gm6158, Gm6710, Gm7336, Gpm6a, Gpr22, Gpr26, Gramd2a, Grhl1, Grm3, Gstm4, Gstt2, H1f11-ps, Hba-a1, Hba-a2, Hbb-bs, Hbb-bt, Hecw2, Hes6, Hkdc1, Hmgb2, Hmgcr, Hmgcs1, Hnrnpdl, Hopx,
Hpcal4, Hypk, Ifit1, Ifit3, Igfbp6, Igfn1, Igsf21, Inmt, Insig1, Ipo11, Itih2, Jph1, Kcnh4, Klf6, Lamc2, Lamp5, Lipg, Lmbr1, Lmo3, Lrfn2, Lsp1, Ltk, Ly6c2, Lyrm7, Man1c1,
Mansc1, Mat2b, Mkx, Mrc2, Msmo1, mt-Nd3, Myh3, Mylk3, Myo1b, Mypn, Nell2, Neurod2, Nkpd1, Nkx3-1, Nln, Nptxr, Nr1d1, Nr2f1, Nrcam, Nt5c3, Ntng2, Ntsr1, Osbp2, Pamr1, Pcdhac1,
Pcdhga2, Pcsk2, Pcsk9, Piezo1, Pir, Pla2g4e, Plaat1, Plekhg5, Ccn3, Plxnd1, Pmepa1, Pnmt, Pno1, Rbp4, Polr3e, Ppp2r3c, Prkag2, Prss22, Prss35, Prss3l, Pter, Ptn, Ptprk, Rad50, Rasgef1b,
Rasgef1c, Rassf3, Reep6, Rgs4, Rgs7, Riox2, Cck, Rnf141, Robo2, RP23-253I14.4, Rprm, Rprml, Rps4l, Rras2, Rtn4r, S100a6, Sdr42e1, Sla, Septin7, Sestd1, Sfrp1, Sgtb, Shisa4, Slc13a4, Slc22a6,
Slc25a16, Slc30a3, Slc39a6, Slc60a1, Slc6a20a, Slc7a8, Smoc2, Snca, Snx10, Snx4, Sox17, Sprn, St3gal5, Stard4, Stmn1, Stmn4, Stx1a, Sytl2, Tamalin, Tceal8, Tfpi, Tfr2, Tfrc, Tipin, Tmc8,
Tnfrsf19, Topbp1, Tpd52, Trbc2, Trip13, Trmt6, Tubgcp2, Txnrd3, Tymp, Unc13b, Usp2, Vip, Vstm2b, Vxn, Wls, Wnt7b, Wnt9a, Xlr3b, Xrn2, Ypel1, Zdhhc8, Zfp345, Zfp46, Zfp580, Zmat4

Down-regulated or lower (250):
Acot11, Ago2, Agt, Ak7, Amigo2, Amotl1, Amotl2, Ank1, Ankfn1, Ankrd23, Ankrd55, Ano1, Hap1, Apold1, Arhgap36, Arhgap6, Arhgef19, Asb4, Avpr1a, AW551984, Baiap3, Bcas1, Btg2, C1ql2, Cacna2d2,
Castor2, Cbln4, Ccn1, Cdc42ep1, Cdhr4, Chrm2, Clcn5, Cldn11, Cldn5, Clic4, Col15a1, Col25a1, Col6a3, Cotl1, Crhr2, Crocc2, Cry1, Cryab, Daam2, Dgkk, Dlk1, Dusp1, Ece2, Ecel1, Egr1,
Egr2, Egr3, Egr4, Erbb3, Ermn, Esyt3, Etnppl, Fa2h, Fam107a, Fam131c, Fgd5, Fgfr3, Fibcd1, Fkbp4, Fndc3b, Fos, Fosb, Foxj1, Frmpd1, Gaa, Gabre, Gabrq, Gad2, Gal, Gbx1,
Gdpd2, Gjb6, Gjc3, Gli1, Glp1r, Gm10288, Gm14648, Gm20605, Gm28035, Gm3558, Gm43110, Gm8206, Gm9797, Gpld1, Gpr101, Gpr165, Gpr17, Gprasp2, Gpx3, Grin2d, Ngb, Hip1, Hspa1a, Hspa1b, Hspb1,
Hspb8, Htr1a, Htr7, Htra1, Ier2, Igflr1, Igsf1, Igsf9b, Iqsec3, Irs4, Itih3, Itpkb, Junb, Kazn, Kcnj10, Kcnj5, Kif13b, Kirrel2, Klhdc7a, Lbhd2, Lhx8, Lrig1, Lrrc55, Magel2, Mal,
Gck, Mc3r, Mdga1, Mfsd2a, Mmp15, Mobp, Mtcl2, Myo10, Ndrg1, Nfil3, Ngfr, Nkx2-1, Nkx6-2, Arc, Npas4, Npffr1, Nr4a1, Nrip2, Nrsn2, Ntrk1, Nts, Nxn, Nynrin, Ovca2, Paqr8,
Pcdh20, Pdzd2, Peg10, Peg3, Phlda1, Pin4-ps, Pld5, Plekhb1, Plekhg4, Plekhh1, Plekho2, Plin4, Plp1, Plpp4, Plxnb3, Pnoc, Ppp1ccb, Prdm12, Prdm16, Mbp, Prkcd, Prlr, Ptch1, Pwwp3b, Pygm,
Rapgef3, Rasd1, Rassf8, Rcan3, Resp18, Ret, Rffl, Ripk4, Rtl5, Sall2, Samd14, Scd1, Scn5a, Sdc4, Selenop, Sfrp5, Sgsm1, Shisa6, Sik1, Slc14a2, Slc15a4, Slc18a3, Slc32a1, Slc38a1, Slc5a3,
Slc6a11, Slc8a1, Slco3a1, Smyd1, Sox10, Sox2, Sp9, Sparc, Sphk2, Spry4, Srp54a, Sstr5, Stk32b, Sult1a1, Syt2, Sytl4, Tekt4, Timp4, Tmbim1, Tmem130, Tmem255a, TMEM28, Tnfrsf12a, Tns3, Trf,
Trib1, Trp73, Trpc4, Trpm3, Ttyh2, Tubb6, Usp29, Vamp1, Vat1, Vat1l, Whrn, Zbtb40, Zcchc12, Zcchc24, Zdbf2, Zfhx3, Zfhx4, Zfp36l2, Zfp521, Zfp618, Zic1, Zic2, Zic3, Zic4, Zim1

Study: GSE81587
